# CRCGN012_HEPG2_24H:G16

Organism: Homo sapiens
Source: Harmonizome dataset Carcinogenome Chemical Perturbation Carcinogenicity Signatures
Set type: small molecule perturbation
Association: gene-small molecule perturbation associations by differential expression of gene following small molecule perturbation
Measurement: gene expression by L1000 assay

withaferin-a 2.5 um perturbation at 24 h in HEPG2 (Carcinogenome)

Increased expression (182):
ABHD4, ABCC5, TIMP2, TXNRD1, CDPF1, HMOX1, MCOLN1, HSPA1A, KLHL21, SQSTM1, ALAS1, FOSL1, H2BC12, MVP, TBPL1, TXNL4B, CBR1, P4HA2, LCN2, KEAP1, DHX29, GTF2E2, ANO10, FOXO4, MLLT11,
TMEM50A, GFOD1, CBR3, NPC1, NUDT9, CGRRF1, H2BC21, ATP6V1E1, TERF2IP, RPL39L, DNTTIP2, TEX10, RNASE7, MAPKAPK5, LAGE3, KDM3A, TIPARP, BLVRB, INPP4B, RMC1, ECD, GSTZ1, ABCB6, PGRMC1, RAB21,
DNM1L, VPS28, VAT1, P4HTM, LAP3, HERC6, CCNA1, ATP6V1D, YTHDF1, RPS6KA1, ARL8B, AMDHD2, TRAK2, MMAB, CLPX, SLC35A1, GNPDA1, LSG1, SCPEP1, SATB1, ARHGAP12, TESK1, TWF2, DUSP3, EPHA3,
MICB, TBK1, PPARG, BLCAP, POPDC3, EAPP, NMU, HDGFL3, OSGIN1, HSD17B14, DFFA, MICA, ABCC2, RGS20, ST3GAL5, DNAJB2, PARL, PSMD2, ADRM1, TMCO1, ATP6V0E1, OSGIN2, MICALL1, INPP1, BAG3,
SLC3A2, GCLM, GPC1, TTC1, CNPY3, TATDN2, DIPK1A, EMC3, EEIG1, RNF114, RALB, MAP1LC3B, IKZF1, SDCBP, BAG2, NOSIP, KIAA0513, ARID4B, MAFG, ATP6V0C, PCDH17, TBC1D15, ATG4A, ABL1, CAB39,
RB1CC1, GABARAPL1, PRKCQ, VAMP7, ZNF589, PHTF1, PEX11A, CSF1R, TRAPPC3, RAB5IF, LRFN3, TUT7, ATP6V0B, TPD52L2, NPL, IKBKG, TUFT1, HTATIP2, STAM, DUOX2, FRS2, MAP7D1, SLC38A6, PSMD9, GPR15,
AKIP1, CTSA, RRAGD, ACTR3, RTL8A, PSMC4, FAM32A, LRP10, RNF103, F13A1, SLC36A1, ATP6V0A1, OSER1, EIF5A2, HERC5, VSIG2, FAM50A, PIR, NAP1L2, RNMT, GCNT3, CHEK1, CAPZA1, CBX6, PLVAP,
SGCB, AARS1, RRAGA, VTA1, GBA1, ZMAT5, SENP2

Decreased expression (181):
ZNF586, PCCB, IARS2, RPS4Y1, COG2, ISOC1, HERPUD1, SLC5A6, CD320, TIMM9, INTS3, LSM6, TRAP1, FGFR4, B4GAT1, SLC7A5, SLC35F2, C2CD5, ADI1, NT5DC2, NFKBIA, TOP2A, CCDC86, CDKN1B, MAPK13,
FIS1, PLCB3, CHMP4B, PCBD1, STK25, CCNB2, ERBB2, CDK1, ZNF587B, PGM1, MRPS2, THAP11, LDHD, NNT, TSPAN4, STMN1, PAFAH1B3, CCNA2, HMGCR, PCNA, AKR7A2, PNKP, HADH, TMED10, GET1,
AGL, STAP2, ZNF587, ZNF551, HEATR1, ZNF134, TARBP1, TCEAL4, ZNF606, PYCR1, ENOPH1, PSME1, URB2, PDF, PECR, TFB2M, PLS1, ZNF304, LBR, PFAS, HMGCS1, ZNF443, PHKA2, ZNF124, HMGA2,
SUCLG2, PYCARD, PRPF4, ANKRD10, ST6GALNAC2, MELK, ERBB3, FKBP3, PPP2R1A, PLEKHJ1, MRPL19, TTC19, TRIM28, GDPD5, NUDT15, ZNF544, TLE1, MYBBP1A, OVGP1, MYL9, C1QBP, SLC37A4, TLCD3A, RPIA, CDK4,
SHPK, SPTAN1, DMAC2L, NCOR1, DDX3Y, ALDH7A1, DENND2D, TRIB3, PKIG, TFB1M, DDB2, ITGB1BP1, SUCLA2, MYCBP, ILF2, EDAR, PFKL, GLOD4, GLI1, KBTBD4, TGDS, USP22, RPH3A, LOC122539214, HTR3A,
LGR5, ZNF329, ZNF22, GDF3, NSMCE4A, EIF1AY, MAD2L1, GUSB, ETFB, KDM5D, PXMP2, TM2D3, STUB1, ZNF419, MEGF8, NUP88, TRMT5, IRF2BP1, ZNF318, PAXIP1, MRPL16, UBE3C, RAB4A, ABCE1, GDF5,
IPO4, SLC30A9, POLR2I, SLC26A2, ZIM2, PGAP2, ZNF211, PDHB, LRIG1, SERPINA1, SMYD3, PROS1, CDC73, PIGZ, KANSL1, AGAP1, MECR, PGR, SLC28A1, FAAP100, SPTBN5, ZNF135, KANK1, FOS, NANOG,
PPP1R26, TVP23B, NUDCD3, POGLUT1, DUSP5, CPNE7
